Set: CRCGN011_HEPG2_24H:G04
Species: Homo sapiens
Database: Harmonizome dataset Carcinogenome Chemical Perturbation Carcinogenicity Signatures
Description: triphenyl phosphate 4.97 um perturbation at 24 h in HEPG2 (Carcinogenome)
Set type: small molecule perturbation
Association: gene-small molecule perturbation associations by differential expression of gene following small molecule perturbation
Measurement: gene expression by L1000 assay

Increased expression (27):
CYCS, NMU, MAMLD1, KLHL9, ABCC5, CSK, INPP4B, STK10, NUDT9, SOCS2, EPN2, DYNLT3, CASP2, NOSIP, ADGRE5, RNF167, MCM3, XPNPEP1, TIAM1, CEBPZ, GPER1, SULT2B1, PMM2, DCUN1D4, GPATCH8,
CEP57, CDC7

Decreased expression (22):
KDM3A, IARS2, ST6GALNAC2, ADI1, OXA1L, GNAS, NR2F6, PCNA, GNA11, RBM34, CCNB2, ITGB1BP1, SNCA, PKIG, EIF5, SEC14L5, SNTB2, LGALS14, GLRA2, GPR173, FGD6, AMBN
